Ring ligases colorectal type cancer, PMC5770599 (Table1)
Homo sapiens, Enrichr library Table Mining of CRISPR Studies

Study: PMC5770599
Set type: hits from tables of published CRISPR screens

Genes (13):
- TRIM15 (tripartite motif containing 15)
- TRIM40 (tripartite motif containing 40)
- RNF14 (ring finger protein 14)
- BIRC5 (baculoviral IAP repeat containing 5)
- XIAP (X-linked inhibitor of apoptosis)
- MDM2 (MDM2 proto-oncogene)
- FBXW7 (F-box and WD repeat domain containing 7)
- CDC20 (cell division cycle 20)
- SKP2 (S-phase kinase associated protein 2)
- RNF4 (ring finger protein 4)
- TRIM29 (tripartite motif containing 29)
- TRIM3 (tripartite motif containing 3)
- CDH1 (cadherin 1)
